Organism: Homo sapiens
Source: Harmonizome dataset CM4AI KOLF21J CRISPRi Gene Perturbation Atlas
Set type: gene perturbation
Association: gene-gene perturbation associations by differential expression of gene A following perturbation of gene B
Measurement: gene expression by RNA-seq

Increased expression (209):
VN1R2, C19orf67, C1QL4, FAM209B, CLDN16, PSMA8, HUS1B, CYP2C19, CYBB, NMUR2, PCDHGB3, TIMD4, MPIG6B, KRT80, HPGDS, FPR2, GNAT2, CLRN1, SECTM1, TUBA3D, TMEM176B, GFRA4, CLIP4, LAX1, LIPK,
CABP4, SERPINA11, HTR5A, SLC22A10, OR52H1, OLFM4, TM4SF4, FGL1, C3orf22, UMODL1, LRRIQ4, CRYGA, MYO1G, RPEL1, FAM181B, GFI1, TCAF2, MYBPC3, LRRC14B, HBA1, OR2J2, SIGLEC5, FABP2, SSTR3, NUGGC,
CCL5, OR9H1, FAM237B, DERPC, STING1, GIPC3, PLG, ST6GALNAC1, PNLIPRP1, COXFA4L2, PCARE, CFAP206, CIMIP4, LY6S, PNMA6E, FAM237A, NOTCH2NLB, LOC122526780, SMIM43, LHFPL7, STMN4, TRIM31, FOXC1, FRK, C7,
SAA4, CDSN, SPDYC, KLRF1, GZMM, HAPLN2, ZAR1L, SOAT2, FCMR, GCSAM, ZNF705D, HTR3C, METAP2, SLC22A8, CCDC42, LTK, OR11A1, LVRN, SLC52A1, CHRNA6, MORC1, SPATA3, TIGIT, LRRC15, IL9R,
OR9Q1, OR3A3, CALML6, FGG, ALOX5AP, LPAR5, PRSS37, CYP24A1, ITGA8, EMX2, SPINK9, FATE1, EHF, KCNA6, MRLN, ALDH3B2, TRIM50, AGXT2, ISL1, COL6A5, TBX5, KRT3, SLITRK1, NT5C1B, ABCA6,
SERPINC1, CEACAM20, C22orf31, SLC10A2, LMX1A, KCNA1, ESPNL, TMEM52B, RBP4, IL27, RNASE9, COX14, ADAM20, CHRM4, CFB, PGR, PSG9, RNF224, APOL1, ERAP2, PF4V1, ANKRD2, NYX, TGM7, TMPPE,
SLC11A1, ACP7, CHFR, HSD17B6, MREG, ANKRD28, TSC22D4, TIAL1, CCDC28A, NUP160, RGN, KHDC1, RILPL1, AAAS, BRINP1, ADPRS, SNX13, HMGCS1, MSR1, NVL, LMO3, ADAM9, SLC2A14, SLAIN2, ZFP92,
PLCXD2, MTMR1, ZFP41, SERAC1, UBE2H, CEP63, SLC2A13, PPP1R11, NCKAP5, DIPK2A, DNAJC5, PKHD1, PTP4A2, CAMSAP2, ZZEF1, ACADVL, DLST, KDM5B, UBASH3B, AP2A2, RHOT2, QKI, LRRC4C, CHKB, DZIP1,
DNAJA4, DCK, DYNC1LI2, C16orf95, ATP6V1G1, THADA, TAB3, CDC37L1, DNALI1

Decreased expression (108):
- TRPC7 (transient receptor potential cation channel subfamily C member 7)
- OVGP1 (oviductal glycoprotein 1)
- C5orf58 (chromosome 5 open reading frame 58)
- CCDC198 (coiled-coil domain containing 198)
- SPRR2E (small proline rich protein 2E)
- LGALS4 (galectin 4)
- CSNK2A3 (casein kinase 2 alpha 3)
- ZC2HC1B (zinc finger C2HC-type containing 1B)
- R3HDML (R3H domain containing like)
- LANCL3 (LanC like family member 3)
- SLX1A (structure-specific endonuclease subunit SLX1A)
- TRPM1 (transient receptor potential cation channel subfamily M member 1)
- AKT2 (AKT serine/threonine kinase 2)
- EPPIN (epididymal peptidase inhibitor)
- LMNTD2 (lamin tail domain containing 2)
- TRPA1 (transient receptor potential cation channel subfamily A member 1)
- VCX3B (variable charge X-linked 3B)
- PDE1B (phosphodiesterase 1B)
- PRRT1B (proline rich transmembrane protein 1B)
- TEX101 (testis expressed 101)
- GGCX (gamma-glutamyl carboxylase)
- ADRB2 (adrenoceptor beta 2)
- SLC5A5 (solute carrier family 5 member 5)
- C11orf91 (chromosome 11 open reading frame 91)
- TMEM255A (transmembrane protein 255A)
- ISLR (immunoglobulin superfamily containing leucine rich repeat)
- MAP1A (microtubule associated protein 1A)
- LRRN4 (leucine rich repeat neuronal 4)
- KLHL1 (kelch like family member 1)
- HLA-DQA2 (major histocompatibility complex, class II, DQ alpha 2)
- TNR (tenascin R)
- LMOD3 (leiomodin 3)
- ARPC5L (actin related protein 2/3 complex subunit 5 like)
- GPATCH4 (G-patch domain containing 4 (gene/pseudogene))
- HYLS1 (HYLS1 centriolar and ciliogenesis associated)
- RASSF8 (Ras association domain family member 8)
- SH2D4A (SH2 domain containing 4A)
- NR2F6 (nuclear receptor subfamily 2 group F member 6)
- DMAC2L (distal membrane arm assembly component 2 like)
- TMEM65 (transmembrane protein 65)
- MEX3B (mex-3 RNA binding family member B)
- SDC2 (syndecan 2)
- TMEM214 (transmembrane protein 214)
- BRSK1 (BR serine/threonine kinase 1)
- SYNPO (synaptopodin)
- RAMP2 (receptor activity modifying protein 2)
- ARC (activity regulated cytoskeleton associated protein)
- DUSP11 (dual specificity phosphatase 11)
- PLCB4 (phospholipase C beta 4)
- CD151 (CD151 molecule (Raph blood group))
- NT5DC3 (5'-nucleotidase domain containing 3)
- AIP (AHR interacting HSP90 co-chaperone)
- NBPF9 (NBPF member 9)
- PGGHG (protein-glucosylgalactosylhydroxylysine glucosidase)
- ZNG1E (Zn regulated GTPase metalloprotein activator 1E)
- SLC9A8 (solute carrier family 9 member A8)
- RNF114 (ring finger protein 114)
- RAB2A (RAB2A, member RAS oncogene family)
- PCDHGA11 (protocadherin gamma subfamily A, 11)
- REC114 (REC114 meiotic recombination protein)
- CLDN15 (claudin 15)
- IFT20 (intraflagellar transport 20)
- RUFY1 (RUN and FYVE domain containing 1)
- GABRA1 (gamma-aminobutyric acid type A receptor subunit alpha1)
- SPOCK2 (SPARC (osteonectin), cwcv and kazal like domains proteoglycan 2)
- CACNA2D4 (calcium voltage-gated channel auxiliary subunit alpha2delta 4)
- GYG2 (glycogenin 2)
- DDX54 (DEAD-box helicase 54)
- RBPJL (recombination signal binding protein for immunoglobulin kappa J region like)
- CACNG7 (calcium voltage-gated channel auxiliary subunit gamma 7)
- SLC25A44 (solute carrier family 25 member 44)
- PRKD1 (protein kinase D1)
- PVALEF (parvalbumin like EF-hand containing)
- TM6SF2 (transmembrane 6 superfamily member 2)
- B2M (beta-2-microglobulin)
- SH3BP5 (SH3 domain binding protein 5)
- ZNF154 (zinc finger protein 154)
- EEIG2 (EEIG family member 2)
- ASMT (acetylserotonin O-methyltransferase)
- TMPRSS11D (transmembrane serine protease 11D)
- TLCD3B (TLC domain containing 3B)
- TIE1 (tyrosine kinase with immunoglobulin like and EGF like domains 1)
- NUDC (nuclear distribution C, dynein complex regulator)
- NIBAN1 (niban apoptosis regulator 1)
- MAP4K4 (mitogen-activated protein kinase kinase kinase kinase 4)
- SDS (serine dehydratase)
- PSORS1C2 (psoriasis susceptibility 1 candidate 2)
- IGSF22 (immunoglobulin superfamily member 22)
- PPP3R1 (protein phosphatase 3 regulatory subunit B, alpha)
- MYC (MYC proto-oncogene, bHLH transcription factor)
- CENPL (centromere protein L)
- SIN3A (SIN3 transcription regulator family member A)
- STN1 (STN1 subunit of CST complex)
- ALDH1B1 (aldehyde dehydrogenase 1 family member B1)
- CITED2 (Cbp/p300 interacting transactivator with ED-rich tail 2)
- CDCP1 (CUB domain containing protein 1)
- PCDH18 (protocadherin 18)
- LENG9 (leukocyte receptor cluster member 9)
- NATD1 (N-acetyltransferase domain containing 1)
- ATR (ATR checkpoint kinase)
- SMOC2 (SPARC related modular calcium binding 2)
- SLC38A6 (solute carrier family 38 member 6)
- SFT2D3 (SFT2 domain containing 3)
- MBP (myelin basic protein)
- DMGDH (dimethylglycine dehydrogenase)
- CALCOCO2 (calcium binding and coiled-coil domain 2)
- PRRG2 (proline rich and Gla domain 2)
- WDR73 (WD repeat domain 73)

Set: SP3
Sp3 transcription factor. This gene belongs to a family of Sp1 related genes that encode transcription factors that regulate transcription by binding to consensus GC- and GT-box regulatory elements in target genes. This protein contains a zinc finger DNA-binding domain and several transactivation domains, and has been reported to function as a bifunctional transcription factor that either stimulates or represses the transcription of numerous genes. Transcript variants encoding different isoforms have been described for this gene, and one has been reported to initiate translation from a non-AUG (AUA) start codon. Additional isoforms, resulting from the use of alternate downstream translation initiation sites, have also been noted. A related pseudogene has been identified on chromosome 13. [provided by RefSeq, Feb 2010] (NCBI Entrez Gene Database, 6670)
